BRD-K49669041_BX-912_SKBR3_24_h_10_um
Homo sapiens, Harmonizome dataset LINCS L1000 CMAP Signatures of Differentially Expressed Genes for Small Molecules

Set type: small molecule perturbation
Association: gene-small molecule associations by differential expression of gene following small molecule perturbation
Measurement: gene expression by L1000 assay

Increased expression (72):
- 1060P11.3
- ABCC4 (ATP binding cassette subfamily C member 4 (PEL blood group))
- ACP3 (acid phosphatase 3)
- AHNAK2 (AHNAK nucleoprotein 2)
- ALCAM (activated leukocyte cell adhesion molecule)
- BCL2A1 (BCL2 related protein A1)
- BICD2 (BICD cargo adaptor 2)
- BIRC3 (baculoviral IAP repeat containing 3)
- CCL2 (C-C motif chemokine ligand 2)
- CCL20 (C-C motif chemokine ligand 20)
- CD36 (CD36 molecule (CD36 blood group))
- CEMIP2 (cell migration inducing hyaluronidase 2)
- CSGALNACT1 (chondroitin sulfate N-acetylgalactosaminyltransferase 1)
- CTSL (cathepsin L)
- CTSS (cathepsin S)
- CXCL3 (C-X-C motif chemokine ligand 3)
- CYTH1 (cytohesin 1)
- DCTD (dCMP deaminase)
- DDHD2 (DDHD domain containing 2)
- DDIT4 (DNA damage inducible transcript 4)
- DSC1 (desmocollin 1)
- DSG1 (desmoglein 1)
- ETS2 (ETS proto-oncogene 2, transcription factor)
- FABP5 (fatty acid binding protein 5)
- FZD5 (frizzled class receptor 5)
- GAL (galanin and GMAP prepropeptide)
- GLRX (glutaredoxin)
- GOLIM4 (golgi integral membrane protein 4)
- GRN (granulin precursor)
- GSN (gelsolin)
- H2BC12 (H2B clustered histone 12)
- H3-3B (H3.3 histone B)
- HSP90B1 (heat shock protein 90 beta family member 1)
- ID2 (inhibitor of DNA binding 2)
- IGFBP7 (insulin like growth factor binding protein 7)
- INSM1 (INSM transcriptional repressor 1)
- ITGB5 (integrin subunit beta 5)
- KLF5 (KLF transcription factor 5)
- KLF9 (KLF transcription factor 9)
- LCE2B (late cornified envelope 2B)
- LORICRIN (loricrin cornified envelope precursor protein)
- LYZ (lysozyme)
- MAP7 (microtubule associated protein 7)
- MGLL (monoglyceride lipase)
- MMP9 (matrix metallopeptidase 9)
- NDRG1 (N-myc downstream regulated 1)
- NFKBIA (NFKB inhibitor alpha)
- PERP (p53 apoptosis effector related to PMP22)
- PRUNE2 (prune homolog 2 with BCH domain)
- PSD3 (pleckstrin and Sec7 domain containing 3)
- PSMB8 (proteasome 20S subunit beta 8)
- PTPRN2 (protein tyrosine phosphatase receptor type N2)
- PYGL (glycogen phosphorylase L)
- SERPINB7 (serpin family B member 7)
- SGK1 (serum/glucocorticoid regulated kinase 1)
- SPARC (secreted protein acidic and cysteine rich)
- SPINK5 (serine peptidase inhibitor Kazal type 5)
- SPRR1A (small proline rich protein 1A)
- SPRR1B (small proline rich protein 1B)
- TAPBP (TAP binding protein)
- TARP (TCR gamma alternate reading frame protein)
- TATDN2 (TatD DNase domain containing 2)
- TCEA2 (transcription elongation factor A2)
- TESC (tescalcin)
- TFF1 (trefoil factor 1)
- TGFBI (transforming growth factor beta induced)
- TIMP1 (TIMP metallopeptidase inhibitor 1)
- TM4SF1 (transmembrane 4 L six family member 1)
- TNFAIP3 (TNF alpha induced protein 3)
- TNIP1 (TNFAIP3 interacting protein 1)
- TSC22D1 (TSC22 domain family member 1)
- TYRP1 (tyrosinase related protein 1)

Decreased expression (73):
SLC1A1, ARFIP2, PLAC8, GSTM3, LPCAT1, RPA3, AKR1C3, RRM2, FGFR2, STC2, DDX3Y, SPINK1, CCN1, MRPL49, POLR2L, TIMM8B, PROM1, SLC25A11, MEA1, HLA-DQA1, NDUFAF3, EFEMP1, ORMDL2, RBM15B, MRPS16,
SLC24A3, PCLAF, COL5A2, PEG10, PPIC, CD44, AKR1C1, CCN2, IGFBP3, GBA1LP, WSB1, GOLGA8A, ZWINT, GAS1, EIF1AY, SATB1, SERPINE1, HK2, EFHD1, AKR1C2, PLS1, RNF128, MRPL57, ETV5, NIT1,
VTCN1, POSTN, MSRB1, PFN2, COL11A1, ZBTB16, NQO1, BIK, HOMER3, PIK3R1, H2AX, UBE2A, THTPA, IL17RB, HLA-DQB1, NIPSNAP1, WASHC4, CORO1A, KRT19, GUSBP3, TAF10, GALE, AKR7A2
